Gene set: SYK_druginhibition_283_GSE43510
Species: Homo sapiens
Database: Enrichr library Kinase Perturbations from GEO
Study: GSE43510
Set type: genes differentially expressed after knockdown, knockout, mutation or overexpression of the named gene
Resource: http://www.ncbi.nlm.nih.gov/geo/

Up-regulated or higher (300):
AASDH ACBD5 ACTR1B ADIPOR1 ADPRM AGO4 AICDA ALDH6A1 ALG6 ANK1 ANXA5 APLP2 ASB8 ATG13 ATG2A ATM ATP6V1A AURKAP1 B2M BACH2 BANK1 BBS2 BLCAP BNIP3L BRD1
BRD8 BRIP1 BSDC1 BTG1 C2orf68 C9orf40 CAMK2D CAPRIN2 CARD8 CARHSP1 CAST CCDC117 CCDC28A CCNDBP1 CCNI CD40 CDC45 CDCA7L CDK1 CDK13 CDKN1B CDKN2C CENPA CENPE CENPU
CEP350 CEP57 CHST2 CIRBP CKAP5 CLASP1 CLASP2 CLCN3 CLEC2D CLIC4 CMTM6 CNEP1R1 COMMD4 COX15 CREB1 CSDE1 CSNK1G3 CWC25 CXCR4 DAPP1 DERA DHTKD1 DNASE1L1 DNTTIP1 DSTN
EHD1 EIF2AK3 ENPP3 ERMARD ESPL1 EVI2B EXOSC8 FAABTP FANCD2 FANCG FBXO30 FBXO33 FBXO8 FLI1 FNIP1 FOXO3 FOXP1 FRAT1 GADD45A GATAD1 GCSAM GFOD1 GLYCTK GNA12 GNPAT
GNPTAB GSTO1 H2AZ2 HADH HERPUD2 HINT2 HJURP HLA-DMB HMGB2 HMGB3 HP1BP3 IDH2 IFFO1 IFT20 IFT25 IFT43 ITM2B KANK2 KANSL1-AS1 KCTD7 KIF4A KIF5B KLF12 KLHDC2 KLHDC3
KLHL27 KMT2E KNL1 KRCC1 LETMD1 LIMS1 LMO4 LRBA LRCH3 LRRC8D LSM10 LXN LYPLAL1 MACO1 MAD2L2 MAGEF1 MAN2B2 MAP3K3 MAP4K5 MARCHF8 MBD4 MBNL1 MBNL2 MCTP2 MED13L
MELK METTL23 MLH1 MMUT MOAP1 MON2 MPHOSPH8 MPHOSPH9 MRFAP1L1 MSI2 MTPN MYEF2 NBR1 NCAPG NCAPG2 NCBP2 NCOA3 NFYB NPAT NPHP3 NSD2 NT5C2 NUCKS1 OARD1 OAS1
ODF2 ODF2L OGA OIP5 OTUD3 PAIP2 PAPOLA PAPSS1 PARP11 PCBD2 PDE7A PGLS PIGF PIK3CA PIM2 PKIG PLA2G15 PLCL2 PLEKHA8P1 PMAIP1 PNPLA8 PPIL3 PPP1R3D PPP1R3E PPP2R5C
PRIM1 PRKACB PSMB4 PTBP3 PTP4A2 QRSL1 R3HDM4 RAB3GAP1 RAC1 RANBP9 RAPGEF2 RCSD1 RETREG2 REX1BD RFC1 RFC4 RIMKLB RIPOR2 RMI2 RNF13 RNGTT RNPEP RPL14 RSF1 RTF1
S100PBP SAV1 SAXO6 SCAND1 SEC14L1 SEMA4B SGCE SHOX2 SKA1 SLC35A1 SLC35E3 SLC38A2 SLC38A9 SMAP2 SMG9 SNHG6 SNX2 SPG7 SSR2 STK38 STS STX7 SUPT20H SYK SYTL2
TACC3 TAGAP TAX1BP1 TBC1D15 TBC1D5 TCF4 TCFL5 TFDP2 TICRR TIMELESS TIPE1 TMEM107 TMEM131 TMEM156 TMEM245 TMEM263 TMX4 TNFRSF17 TNRC6B TOP2B TRIM33 TRIM55 TRMT1L TTC9C TUBA4A
UBA52 UBALD2 UBE2A UBE2J1 UIMC1 UNC119B USP47 USP9X WASF2 WASHC4 WEE1 WIPI2 WSB1 YIPF1 YPEL5 ZBED5 ZBTB14 ZC3H13 ZC3H7A ZEB1 ZKSCAN1 ZMYM1 ZMYM5 ZNF18 ZWINT

Down-regulated or lower (300):
SPIB, GNPDA1, PSMB5, DKC1, CDK4, YTHDF1, MAK16, WDR5, TRIAP1, MPHOSPH10, SRSF2, EIF5B, TSEN54, LYAR, SNU13, TMEM97, FTSJ3, COA7, CD53, AP4B1, DDX18, MRPL18, SYNGR2, SIAH2, BID,
YJU2, ELF4, TIMM17A, ABR, PUS1, ARV1, NOL7, MAIP1, IFRD2, PDIA4, CERS2, PFKM, PSMD13, SELENOS, SLC5A6, HSPA8, DLEU1, TMEM18, LPCAT1, ARL5A, ZCCHC2, MPV17L2, DDX20, CELF1, KLHL8,
NCF4, DNAJA3, TM7SF2, NOL10, ISG20L2, DIAPH1, TKT, TSLIG3A, CBS, SNAPC4, TIMM21, HMGCR, SLC7A1, PARP9, WDR36, IDI1, ICAM2, SMIM12, PDHA1, GARS1, MRPS18B, ZNF598, TNIP2, SETD6, JPT2,
NUDT5, ATP1A1, SHMT2, ERN1, FLAD1, GORASP2, PPM1F, ZMYND19, USP36, UBXN8, AIMP2, INO80, NAA15, TAMM41, TWNK, IDH3G, COMMD10, ACTR3B, INSIG1, LAT2, SBNO1, PPP1R18, SLIRP, PTDSS1, TMEM126A,
SLC25A32, USP14, TELO2, HSPA5, ACAT2, PHB1, SRPRB, CANX, PODXL, CCNE1, CLPTM1L, PPIF, UTP18, LAMP1, EIF2B3, CCDC59, APEX1, SPHK2, FBXO45, CCDC137, EBP, NIFK, IPO11, IPO5, ATAD3B,
AK2, DNAJB11, RASSF2, SNRPA, KLC1, PRPF19, MAPKAPK5, RAE1, SLC16A1, ATAD3A, TCHP, CFAP65, ZNF232, SLC38A1, ECI2, TCP1, NAT10, SDHAF1, SLC2A6, TSPAN33, TNS3, NARS1, RUVBL2, BAG1, ATIC,
UQCC5, POLR3E, PALD1, UAP1, KDM4B, FCRLA, TRA2B, CFAP20, CCT4, COPRS, DDHD1, RUNX3, CSE1L, DCUN1D5, PWP1, JMJD6, ARPC5L, PARL, POLDIP2, RRP7A, HEATR3, SIDT2, CD180, SDF4, POLR1C,
KXD1, SEPHS2, SPTLC2, MANF, EBNA1BP2, NUDT3, THAP11, HTR3A, DESI1, TBC1D4, ILKAP, TGS1, GCN1, ANAPC13, UTP3, ELAC2, ADNP2, LRRC47, CLUH, YY1, PDCD11, BCS1L, DIMT1, METRNL, SNHG15,
MRPS7, HNRNPAB, NSUN2, DHCR24, TOMM70, MCM4, MYC, TMEM222, CBX6, UTP20, PAG1, FARSA, SSBP2, NOP16, LONRF1, IMP3, CALU, NAPSB, TBC1D22A, CD320, POFUT4, ACLY, GEMIN5, SLC19A1, KDM2B,
NANS, ACACA, PPP2R2A, NOPCHAP1, GFM1, RPF1, ETS2, GEMIN4, SQLE, PNP, C8orf76, FAM107B, MS4A1, STK17B, UBE2G2, USP13, MRPL15, PQBP1, NOL11, FDFT1, ODC1, RPP40, FOXRED2, RRS1, TUBGCP4,
MTPAP, DDIT4, DDX27, MRPL58, PSD4, ZHX3, TSR1, GPD1L, TBCC, KARS1, GAD1, PPTC7, SLC3A2, COX20, BYSL, TRMT6, RUVBL1, URB2, TNPO2, SLC7A11, MIEF1, LTAP1, SET, PA2G4, WDR43,
SRA1, ATG101, ZNF593, METTL8, PRKCA, PRMT2IP, UCHL5, EFTUD2, TOE1, GNL3, LYL1, EIF2S1, PRPSAP2, DPH5, L3MBTL2, MARS1, SYNCRIP, LRPPRC, RPN2, ETF1, PPRC1, XPO6, TNFRSF10A, NAA25, RNH1
